Set: CPC003 PC3 6H-estradiol-10.0
Species: Homo sapiens
Database: Enrichr library LINCS L1000 Chem Pert
Set type: genes differentially expressed after treatment with a drug or compound
Resource: https://clue.io/

Up-regulated or higher (22):
CACNA1C, DENND3, ZWINT, CALM1, ZWILCH, ARID4B, ZXDC, KANSL1L, CRYGA, BLNK, HDGFL3, IFNA2, ZXDB, CRYGC, APMAP, CRB1, HESX1, ABCA1, CD63, DTL, CRYGB, BLOC1S1

Down-regulated or lower (20):
ACOX1, ADCK2, APOE, ARHGAP35, ASF1B, ATP1B1, B4GALT7, BLM, CDK16, DHRS2, DTNB, DYNLT3, HBB, ID3, KDR, NALF2, OGDH, VPS26C, ZNF821, ZNF83
